# CPC012 HCC515 6H-bas 00535043-10.0

Organism: Homo sapiens
Source: Enrichr library LINCS L1000 Chem Pert
Set type: genes differentially expressed after treatment with a drug or compound
Resource: https://clue.io/

Up-regulated or higher (57):
MBD2, PTPRF, MMP1, TBC1D31, NFX1, B3GALT2, GTPBP1, GCLC, FAIM, DSG2, FRS2, CTTN, PVR, CNNM3, ZNF79, CLCN7, ZNHIT6, SMC1A, BCAN, ATRAID, ZNF783, NR0B2, ATP6V1D, ADK, NR0B1,
CIB2, DENR, KLHL35, ATXN2L, AP1M2, RBMS1, ACO2, CD33, COL4A3, BRAP, DNAH3, CBX3, AGL, AAK1, ITGA5, CDK4, STK10, HES1, ERN1, PTK2B, MLNR, EDA, COL1A1, CLASP2, ZNHIT2,
C1QA, ELP4, ITGA6, RAB11FIP2, CACNB2, ARF6, CALD1

Down-regulated or lower (26):
- COX7B (cytochrome c oxidase subunit 7B)
- HTT (huntingtin)
- ALOX5AP (arachidonate 5-lipoxygenase activating protein)
- PMP22 (peripheral myelin protein 22)
- KLK13 (kallikrein related peptidase 13)
- ADSL (adenylosuccinate lyase)
- RBCK1 (RANBP2-type and C3HC4-type zinc finger containing 1)
- ZNF821 (zinc finger protein 821)
- P2RY14 (purinergic receptor P2Y14)
- ZNF83 (zinc finger protein 83)
- AMDHD2 (amidohydrolase domain containing 2)
- NRTN (neurturin)
- KCNK7 (potassium two pore domain channel subfamily K member 7)
- EPS8 (EGFR pathway substrate 8, signaling adaptor)
- KYAT3 (kynurenine aminotransferase 3)
- IDH3A (isocitrate dehydrogenase (NAD(+)) 3 catalytic subunit alpha)
- EED (embryonic ectoderm development)
- NR2F6 (nuclear receptor subfamily 2 group F member 6)
- CEP97 (centrosomal protein 97)
- B3GALT1 (beta-1,3-galactosyltransferase 1)
- NPBWR2 (neuropeptides B and W receptor 2)
- ITGB3 (integrin subunit beta 3)
- NRSN2 (neurensin 2)
- ABCE1 (ATP binding cassette subfamily E member 1)
- AICDA (activation induced cytidine deaminase)
- ATP2A3 (ATPase sarcoplasmic/endoplasmic reticulum Ca2+ transporting 3)
